CB-12-BV05_0.01uM
Homo sapiens, Harmonizome dataset NIBR DRUG-seq U2OS MoA Box Gene Expression Profiles

Dose=0.01uM (Novartis)

Set type: drug perturbation
Association: gene-drug perturbation associations by differential expression of gene following drug perturbation
Measurement: gene expression by RNA-seq

Increased expression (8):
- RPS16 (ribosomal protein S16)
- ZNF90 (zinc finger protein 90)
- RPL37A (ribosomal protein L37a)
- PSMC5 (proteasome 26S subunit, ATPase 5)
- CCT7 (chaperonin containing TCP1 subunit 7)
- UBA52 (ubiquitin A-52 residue ribosomal protein fusion product 1)
- RPS27 (ribosomal protein S27)
- RPS11 (ribosomal protein S11)

Decreased expression (1):
DDX11
